Set: propantheline bromide-3013
Species: Homo sapiens
Database: Enrichr library Old CMAP
Set type: genes differentially expressed after treatment with a drug or compound
Resource: http://www.broadinstitute.org/cmap/

Up-regulated or higher (100):
ADAM28, ADAM5, ADCY8, AMACR, ANG, ANK2, APOD, ARAP1, ASPH, CALD1, CCN6, CCR7, CD247, CD300C, CD7, CNGB1, CNNM1, CPA2, CYFIP2, DNAH3, DNAJB5, DST, DSTYK, ECE1, EHD2,
ENPEP, ENTPD3, FAM120C, FGF6, FKBP9, FOXJ1, GABRA1, GABRA3, GLRA2, GP2, H2AJ, HOXA1, HPSE2, IL36RN, KCNH1, KMT2D, KRT14, LAMA4, LLGL1, LOC100131298, LOC286434, LRRN2, MDFI, MMP19, MMP3,
MMRN2, MNMIP1, MORC1, MOXD1, MUC1, NBR2, NCOR2, NEK11, NR2F1, NR4A1, NRAP, ONECUT2, OXTR, PACRG, PAPOLB, PCLO, PDE8B, PLAAT3, POM121L9P, POU6F2, PPIL2, PTPN21, PVT1, RBP4, RGS4,
RHOH, ROBO4, RYR1, SAGE1, SCN11A, SEMG2, SEZ6L, SFTPB, SIPA1L1, SLC11A1, SLC12A8, SLC22A1, SLC6A20, SLCO2A1, SRPK3, SSTR4, SULT1C2, TBL1X, TLN2, TNFRSF9, TNS1, VCX2, XRCC6, ZFHX4, ZNF639

Down-regulated or lower (100):
ABL2, ACADSB, ACP3, ADAM2, ADGB, AGPAT3, ANXA2P3, APOL6, ARMCX4, ATG9A, BAHCC1, C11orf16, CABP2, CACNB4, CAPN15, CCDC85C, CD79B, CENPO, CENPT, CHM, CHMP1A, CHRNB1, CLGN, CNN1, CWF19L1,
DCAF13, DDX31, DENND5B, DHDDS, DHRS11, DZANK1, ERAP2, FAM114A1, FBXL7, FHL3, FOXN2, FOXRED2, GABRP, GEMIN8, GTF2F2, GTF2IRD1, H1-4, H2AC14, HOXC10, IFIT1, IFNA14, IFNAR1, IPO4, IRX5, KRT31,
LOC100288387, LTA, LZTR1, MAGEF1, MTERF4, NMUR1, PAK1, PARG, PCBP4, PCSK7, PECR, PEX26, PGGT1B, PGP, PHC1, PIPOX, PLA2G3, PPM1E, PRO2964, RAB3A, RAB3IL1, RBFOX1, RHBDF2, SCN5A, SCUBE3,
SERINC5, SFRP5, SH2D3C, SKA1, SLC16A4, SLC25A10, SLC35F6, SPR, SRD5A2, SYNDIG1, TCTA, THBS4, TIGAR, TIMP2, TMEM209, TMEM212, TRPC4AP, TUT1, VANGL1, XPNPEP3, ZKSCAN8, ZNF16, ZNF286A, ZNF415, ZNF749
